Organism: Homo sapiens
Source: Enrichr library LINCS L1000 Chem Pert Consensus Sigs
Set type: genes differentially expressed after treatment with a drug or compound
Resource: https://maayanlab.cloud/sigcom-lincs/#/Download

Up-regulated or higher (235):
PAX6, CTH, AHCYL2, CHI3L1, P2RX4, KCNJ2, VLDLR, BTBD2, GSTA4, HERPUD1, SSR4, NT5DC2, GPC4, VDAC1, NUCB1, CALCOCO2, SLC7A5, NOTCH3, AKR1B10, PAPSS1, PSAP, TRIM2, TNFRSF1A, FKBP11, S100A14,
TRIM36, NMU, CLTB, ACTB, KDELR1, SERPING1, SH3GLB2, LTBP3, SERPINB5, COG5, ADAMTS5, HSPB3, OBSL1, CAPG, KDM5D, TNFRSF17, GRIA2, SHC1, GPI, SLC7A1, DNASE2, EIF1AY, SEMA4C, EIF1, SHMT2,
F12, MEX3D, HNMT, AIM2, PCK2, LGALS4, NUPR1, TRIP6, RXRA, CD151, ADGRL3, RPL10A, TMEM158, MTHFD2, HSD17B2, MOCOS, PCBP2, SRC, RTN2, RNH1, FXYD3, ZFP36L2, KBTBD11, DNAJA3, APLP2,
CLCA4, EDEM1, EIF2S2, DDIT3, CTSE, IMPA2, CDK19, SATB2, KRT16, LMO4, CCDC92, PSAT1, RAD23B, SOX11, DDOST, PLD3, SLC7A11, ASS1, FTL, ZIC1, TNFSF10, ATP6V0E2, SLC38A2, ITGB4, CXCL5,
DDAH2, CLCN3, PERP, SLC39A14, PDZK1IP1, CHI3L2, TRIB3, KLF4, ANG, NAMPT, ELP1, MT1M, RCAN1, CCNB1IP1, SEL1L3, HAUS4, PITX1, KCND3, DNAJB9, PRSS16, SLCO4A1, RHOA, VPS28, P4HB, TLK2,
HLA-C, MYBPC1, ANXA10, XPOT, RPS4Y1, SLN, PLBD1, DUOX2, EEF1A2, HMOX1, ABL1, EIF4EBP1, CREG1, ENO2, GFPT1, ACADVL, SOWAHC, HLA-B, EIF5, GCLM, CAPNS1, TPD52L1, CBS, PLOD1, STK38L,
TSPAN13, SLC16A1, SLC6A14, ANOS1, ETHE1, AMDHD2, ERP29, CSTB, GNAS, PBX1, TXNL4B, PIEZO1, RNF130, CHAC1, ABHD4, EPHB3, MSX1, SIAH2, TUBB, PI3, ZNF146, IFITM1, CEBPB, ID1, GRB10,
GSAP, SLC6A8, TMED2, OLFM4, BLVRB, WNT5A, GABRP, RIOK3, MLF2, SNX10, PTX3, ACTC1, DDIT4, OAZ1, CRYAB, PSMA1, SI, INHBE, TALDO1, FBP1, CASP10, SLC3A2, CDK2AP1, KRT6B, SPTLC1,
SELENBP1, ATF4, ZDHHC4, TLE5, SERPINB4, PIP5K1B, TNPO1, MMP12, STMN2, ASNS, HBB, PHGDH, KRT6A, VEGFA, DST, STC2, HSPA13, SCRG1, PHKA1, PRSS8, GANAB, ANKRD10, DSG3, NXT2, TMEM45A,
HLA-F, HBD, PYCR1, LUM, CA2, LYPD3, CEBPG, DSP, ABITRAM, CCPG1

Down-regulated or lower (248):
RIPK4, PLA1A, NR2F2, FGL1, WT1, ADGRG2, TPM1, SPRY1, NR2F1, FUBP1, PMM2, SNAI2, WIPF1, SPARCL1, COL6A3, CDC42EP3, ATOX1, TUBB6, ACTG2, DHRS2, POLR2K, BIRC3, ATF3, LRRC17, CSRP1,
SNRPA1, CISD1, IKBKE, ALCAM, INSIG1, ATP6V1D, TNFAIP3, SLC20A1, SPRY2, MMD, MUC16, CD200, CCL19, DAAM1, MYH11, LPAR6, SFRP4, QPRT, SOBP, TNFSF4, NCALD, DCXR, SGK1, MSMB, ZFPM2,
RFTN1, CD36, THBS1, AKAP12, IL1R1, AEBP1, MGP, EBP, ACSL3, RGS4, LAMP5, SH3TC1, PTPRCAP, FDFT1, SPINK2, C3, CSGALNACT1, CILP, SRPX, COMP, RHOBTB3, PTGER4, CD69, TFPI2, TIPARP,
CNN1, COLEC11, PELI1, LCN2, CYP4B1, IGF2BP3, LYZ, PDGFRL, SLIRP, LPXN, CNN3, TGFBR2, SYNE1, CIAPIN1, TARDBP, FBXO21, SGCE, MATN2, CKS2, MEIS1, NDUFB1, C7, PLN, CCN2, SFRP1,
TPPP3, ANPEP, DLK1, KCTD12, ERG28, RGS13, LXN, MGLL, RDH11, FABP6, APOLD1, TOMM34, HOPX, AHR, ITPKB, MXRA7, CYP51A1, PNN, HMGCS1, ALB, FDPS, MTUS1, MSMO1, PVALB, ELK3,
PTGS2, NPTX1, RRS1, PNMA1, CYCS, OGN, COA3, PCP4, APOD, MTF2, TPSAB1, ELOC, RPIA, PHLDA1, TSPAN5, BICC1, PEG10, IGF1, AOX1, ACOT9, DKK1, GUCY1A1, CXCL14, CSRP2, PLAU,
ZNF185, PDZD2, CD52, WWC1, ARID4B, GALNT6, SVIL, ACYP1, G0S2, AURKA, NRP1, ERG, SMC1A, EIF4E2, DLC1, EPCAM, MGAM, RRAGD, ADD3, NFKBIE, ARHGDIB, ECM1, SC5D, PPP2R3C, ALDH1A3,
SPARC, PLAT, HMGN3, SPAG5, CRISP3, DAB2, GLIPR1, CAMP, CXCL12, CCL20, ABCC4, ARHGEF40, CCN1, NET1, IDI1, LYPD1, MICAL2, MEIS2, SORL1, GNG11, TBC1D4, ARHGAP29, FXYD2, LAMB1, GMPR,
SMS, RGS1, ANGPT1, ACAT2, TUBA1A, ZBTB18, PPP1R7, ACTA2, PIP, PPP1R16B, DPYSL3, PLLP, IL6ST, LPIN1, CPE, MAL, TCF21, CCL21, RHOB, AREG, KLHL9, ZBED2, F2RL1, CST7, LYPLA1,
FILIP1L, HSPB8, FST, TACSTD2, ST3GAL6, PRPS2, APOH, IRS1, PAH, EDNRA, TMX4, COL10A1, DCBLD2, ZBTB20, TPSB2, IGFBP4, CLEC2B, AKT3, PTGER2, STUB1, KCNJ15, SQLE, MMP9

Gene list: D-64406
